Organism: Homo sapiens
Source: LncRNA2Target, expression changes after lncRNA knockdown or overexpression

Genes that go up (14):
ACTBP7, CSNK1G2P1, DIRC3, EFNB3, HNRNPCL1, HNRNPCP8, MACROD2-IT1, MIR148B, PSMC1P9, RPL34P1, RPS12P5, SMIM11B, YTHDF2P1, ZSCAN5B

Genes that go down (18):
ADGRL3, CBLC, CISH, GPR32, GRM8, KCNC3, KCNF1, LRCH1, MIR4440, MIR5008, OXCT2P1, PCSK2, RN7SL96P, RNU6-100P, RTL1, TEKT4, TET1, ZNF385D

Experiment: CAT11 experiment 227
